Gene list: BCL2L1
Species: Homo sapiens
Database: Harmonizome dataset LINCS L1000 CMAP CRISPR Knockout Consensus Signatures
Description: BCL2-like 1. The protein encoded by this gene belongs to the BCL-2 protein family. BCL-2 family members form hetero- or homodimers and act as anti- or pro-apoptotic regulators that are involved in a wide variety of cellular activities. The proteins encoded by this gene are located at the outer mitochondrial membrane, and have been shown to regulate outer mitochondrial membrane channel (VDAC) opening. VDAC regulates mitochondrial membrane potential, and thus controls the production of reactive oxygen species and release of cytochrome C by mitochondria, both of which are the potent inducers of cell apoptosis. Two alternatively spliced transcript variants, which encode distinct isoforms, have been reported. The longer isoform acts as an apoptotic inhibitor and the shorter form acts as an apoptotic activator. [provided by RefSeq, Jul 2008] (NCBI Entrez Gene Database, 598)
Link: https://ncbi.nlm.nih.gov/gene/598
Set type: gene perturbation
Association: gene-gene associations by differential expression of gene A following perturbation of gene B
Measurement: gene expression by L1000 assay

Increased expression (248):
BAMBI NT5E TGFBI TUBB2A CYP1B1 CXCL8 EMP1 CXCR4 BAG3 ALOX5 ALDH1A3 PRKCA S100A2 MET S100A10 SLC4A4 SMS EMP3 HSPA1A CCN2 EIF1AY POSTN SNX10 MT1E BPIFA1
ANPEP TIMM9 MT1X TSPAN1 VSNL1 PLAU ADRB2 NEFM JPT1 CAV2 PLS1 ME2 TCTA MFAP5 FABP5 GPRC5A TBC1D9B PCLAF CEP15 SPRED2 CSTA GRB7 STEAP1 FCGR2B SPOCK1
LY86 SFN CRYBG1 RGCC CCL20 AHNAK2 FXYD3 PCP4 MSMB KCTD12 CAPN1 GAPDH ANXA1 PHLDA2 MMP7 DHRS9 OPN3 PCOLCE2 LY96 CAV1 GNAQ HNMT ATP5MJ SLC25A4 CXCL1
SERPINB2 IGFBP6 NMB CLIC5 SDHAF3 ALCAM CP CEMIP TRIM22 PFKP TMEM14A ALDH3A1 KRT14 MYBPC1 AP1S2 SLC6A14 KLK10 PLP2 PSMB9 HMGCS1 KRT6A PGAM1 TP53I3 ANXA2P2 HS3ST1
HMGA2 NCF2 IPO13 KRT5 SCGB1A1 NPM3 GSTO1 CYP4B1 SGMS1 KRT6B CAST GPX1 HDAC9 ZBED2 CYP1A1 ADO BTK CRYAB GNE CHRDL1 NME4 RGS4 SFTPA2 PXN TSPAN7
BPHL POLR1D RGS10 SNCA HSPA6 CD86 EXT1 POP7 BAG2 SERPINB3 EFEMP1 ADORA2B CD9 KLK11 TRIP6 PTGER4 YWHAH FGFBP1 MCTP1 CKS1B IRS2 MAOA TPST2 RCBTB2 RTN3
SIGMAR1 PYCARD ABCC4 QPCT LST1 UPP1 UBE2L6 MICB EPS8 TXN MELK GLIPR1 DDR2 TMEM158 LAT2 SACS NKX3-1 PEA15 PI3 NOP16 EMC2 CD14 RNH1 TMPRSS2 CPSF4
POLE2 CDC25A SORBS1 ELP1 MYO1C CCDC92 MYO1B FCER1G FGF1 IMPDH2 ANXA2 SMAGP DMXL1 SLC1A3 LGALS1 TPSAB1 IFIT5 PIGR CDH6 TAOK3 F5 IL6R PCTP HLA-F-AS1 PTRH2
MAFB PHLDA1 BMP4 ITGAM IPO7 SPINK5 CLCA4 GLRX TRIM29 AKAP12 FCER1A FHL1 TMEM255A CARHSP1 IL1A S100A14 MT1HL1 MALL NQO1 LPXN NEDD9 EAF2 GLUL TMEM126B SAR1B
HSPE1 CALML4 SPTBN1 CAPG DSG2 ZWINT RNF130 DSCC1 DSG3 FKBP1B YBX3 NACC2 MT1G TTC9 WASF3 PBK PIK3CA KCNJ15 KCNN2 SCP2 ABHD11 LMO2 POLR3G

Decreased expression (248):
GNAS, MAP7, C7, ACKR3, LUM, SDC4, GSTM3, LY75, PBX1, PROM1, NPTX2, PFKL, FOXF1, RRBP1, ABCG1, UGT2B28, DNAJA3, FOXG1, GATA6, MYO6, ATP9A, NCOA3, ESR1, ITPR3, SKIC2,
REEP1, PDIA3, ZMYND8, USP11, EPCAM, CST3, DLK1, SELENOP, PDGFA, BTBD3, SFRP1, SPINT2, NSDHL, COL6A1, STXBP2, CCNL2, MAGEA3, ENPP1, COL6A2, CD40, SST, ELANE, EGR1, WFDC1, FBXO21,
AZU1, CACNA2D2, TSPAN13, COL16A1, ARID4A, NLRP2, DGKZ, MFAP4, LTBP2, ANO1, S100A8, TCIM, CGA, GPM6B, JUND, L1CAM, PLPP2, NPY1R, CYB5R2, INSM1, CADM1, GNA11, OLFM4, KDM3A, ROBO1,
TFPI, CAMP, ATP2B1, DEFA4, BST2, ATP2A3, PAX6, NTS, MPO, WSB1, MAPKAPK2, PPFIBP2, ACKR1, TP53, RPN2, DNAJC1, CEBPA, CHKA, CRP, GOLGB1, SREBF1, VPS16, IST1, VCAM1, MXRA5,
MSX1, LPAR2, DACH1, CHI3L1, GLG1, MECOM, DENND2D, PIGT, SERINC3, PPIG, HYOU1, ADCY3, CLU, AUTS2, FCN3, TMC6, CFD, AEBP1, FAM50A, UCP2, MAST4, CPE, GDI1, KAZN, LRRC17,
P4HB, PDCD4, PRSS21, DHCR7, BANP, HSP90B1, CPS1, COL14A1, CIAPIN1, CDKN1C, COLEC11, MSH6, IL6ST, TMEM45A, BCL11B, AKAP8L, ATF3, CHFR, FBLN1, BSG, CDH1, CDK11A, MGP, ATAD2B, CCR7,
NNMT, EEIG1, EGFL7, WFS1, H1-10, ALDOB, OBSL1, HES1, GALNT6, CXCL14, NINL, ULK1, POLR2D, GOLGA8A, NPTX1, TENT5C, MYBL2, COL1A1, TOMM34, GOLIM4, ECH1, H1-0, CROCCP2, VPS28, PAN2,
TP53BP1, PHTF1, TFF2, KDM5B, CDK9, C1R, ASCL1, NLGN4X, PIK3R1, WDR26, BHLHE41, TXNIP, MRC2, PRTN3, PCSK6, PLIN2, PAGE1, GPC3, HSPA5, CHD4, TFF1, SCGB2A1, INSR, LIMCH1, ABHD6,
FXYD6, CXCL12, UBR4, TULP4, WDR19, IFITM1, APOC3, LYZ, NUCB1, DNAJC12, APMAP, GPX4, PLCXD1, AK1, TRAF5, NXN, RABEP2, BAZ2B, FUBP1, TCF4, LYST, GRINA, SOSTDC1, GCC2, CREG1,
TGFB3, ACACB, PTPRCAP, G0S2, ADD3, SCARB2, NPC1, SCAF8, ESF1, ATG4B, MED13L, ANKRD11, ALDH3B2, MOSPD1, SLC38A1, SEC31A, EOLA2, COMP, IDH3B, HLA-DPA1, GREM1, TARDBP, TP53BP2
